# GSE137928 0 V 1 BLEBBISTATIN MOUSE

Organism: Mus musculus
Source: Enrichr library RummaGEO DrugPerturbations 2025
Set type: genes differentially expressed after treatment with a drug or compound
Resource: https://rummageo.com/

Up-regulated or higher (8):
Agfg2, Btg4, Dlc1, Dmrtc2, Irf4, Kctd16, Lipg, Tek

Down-regulated or lower (20):
- Zfp42 (zinc finger protein 42)
- Slc12a1 (solute carrier family 12, member 1)
- Percc1 (proline and glutamate rich with coiled coil 1)
- Sez6l (seizure related 6 homolog like)
- Gpr15 (G protein-coupled receptor 15)
- A1cf (APOBEC1 complementation factor)
- Slc24a1 (solute carrier family 24 (sodium/potassium/calcium exchanger), member 1)
- Gpc5 (glypican 5)
- Bpifb1 (BPI fold containing family B, member 1)
- Cldn17 (claudin 17)
- Nrn1 (neuritin 1)
- Capn8 (calpain 8)
- Litafd (LITAF domain containing)
- Myl3 (myosin, light polypeptide 3)
- Polg (polymerase (DNA directed), gamma)
- Mcoln2 (mucolipin 2)
- Tnfaip8l3 (tumor necrosis factor, alpha-induced protein 8-like 3)
- Igll1 (immunoglobulin lambda-like polypeptide 1)
- Myrfl (myelin regulatory factor-like)
- Opcml (opioid binding protein/cell adhesion molecule-like)

Study: GSE137928
